# MAPK8 knockdown 96h MCF7

Organism: Homo sapiens
Source: Enrichr library L1000 Kinase and GPCR Perturbations
Set type: genes differentially expressed after knockdown, knockout, mutation or overexpression of the named gene
Resource: https://clue.io/

Up-regulated or higher (300):
TRPM3, ADPRM, LCOR, FKRP, C12orf43, OGFR, BANF1, PAK6, MIS12, MSH3, DEPDC5, SIPA1L3, HIC1, HEXA-AS1, PDIA2, CNOT4, MED25, RBM19, SYT12, MAGOH, ZNF214, H1-5, IFT38, STIM1, CARD14,
FSCN2, ATP1B4, ARMH3, ALKBH4, IQCK, IQSEC3, CRX, DELE1, RBMS2, GOLGA8G, VEZT, CACNA1C, NPR2, WSCD2, MYF5, CEP162, SCAF8, RAPSN, PDCD2, LINC00115, RNPS1, HS6ST1, POLR2A, PHF14, PLEKHS1,
ZFP64, LFNG, THTPA, MYOG, DLEC1, PIWIL1, GALNT12, CEP164, SDR39U1, ESRRA, EIF3E, NAA40, RPL35, CLCN3, PPIP5K1, SLC7A2, ADAMTS8, CCIN, SUV39H2, IGH, GTPBP2, RPL23AP53, LOC100507284, SPTBN4, TPT1,
PECR, PLEKHH3, TBC1D31, ATP2C2, VDAC1, RNF122, GGTLC2, SLC4A5, IL36G, EEA1, NBR2, PMCHL1, BOK, PDPK1, RAG2, ZNF234, TMLHE, GIPR, MINAR1, ANKS1B, SFSWAP, PRKN, ADAM7, TRIM15, PTTG1,
EXTL1, GNRH1, GCC1, NCOR2, DPH5, ZMYM4, GCM2, NUMA1, CROCCP3, AAGAB, ZNF280D, ANKMY1, DENND6B, USE1, NDUFA2, CXCR4, MACO1, MED15, CTC1, OR11A1, PPARA, KCNIP1, SLC25A14, JAK3, TRMT9B,
IK, RGS7, NOX3, MOS, HNRNPA1, TIGD6, CELF3, ARHGEF15, SLC3A2, NOS1, SNX6, PNMA3, PAQR5, WDR55, PKM, ATXN2L, PSMD9, DIO3, UPK1B, SLIT3, RWDD1, RPGR, SLCO2B1, POLM, FABP2,
L3MBTL1, FOXK2, SYNGR1, CILK1, KLHL18, LILRB5, PLA2R1, ZBP1, KNL1, SP3P, VPS53, ZFHX2, COLGALT2, USP2, RPL12, TGIF1, SKI, ACHE, HNRNPA2B1, DYNC2LI1, RPL18, RPS8, ATRX, ISLR, CCDC57,
CDK5R2, SUPT7L, PPY, MAGEB3, RREB1, ZC3HAV1, ITGB1, ZNF451, ARAP1, CCDC144A, ACTR8, UTS2, NR2E3, SIX5, DUX1, SYF2, POLR1HASP, LAD1, HAND2, SAA3P, FRMPD4, CYP19A1, GRK1, AFDN-DT, KRT8,
GOLGA6A, FEZ2, MROH9, PLAAT2, GPR135, EPN3, QSER1, RARS2, HMX1, TBR1, TFDP2, UNC5C, USP19, LOC100507619, BEST1, VWA8, SNTG2, PRR5L, SAFB, BAIAP2, LYSET, SH3BGRL3, TRPC3, LTB4R2, WIZ,
SRRM1, DMAC2, ADGRD2, TAS2R7, STAG3L4, RELA, EDDM3B, OR7A10, SH3BP5, CDKL1, OR51E2, TCAF1, CCDC9, TRMT1, WWC2, FUT7, TRPV5, MADD, NPHP1, RPL29, OVOL1, MLXIP, ADAMTSL2, PIGA, FBXW10B,
CABP2, DUX4L8, CHRND, EPHA5, SIGLEC1, RPS6, AP1G2, ADGRB3, PDE6H, PUS3, UBE2W, CDH20, LRRC37BP1, CAPN10, SRGAP3, ASIC3, LINC02249, PDE6A, INSL5, PUS1, SRPK2, HOXD9, BBC3, OPRD1, NFATC4,
NRDE2, DVL2, NME1, ERICH1, VPS33A, FAM120C, ALK, AMELX, DENND2A, GUCY2F, SPEF1, PITPNA, DCUN1D2, GNAT1, ERP29, AKAP8, PKD2L2, HMGXB3, CDK20, RPL10A, TP53I11, PIK3R2, DDO, CMKLR2, ZNF468

Down-regulated or lower (300):
ABO, ACAP2, ACSBG2, ACTB, ADAM20, ADCYAP1R1, ADPRH, ADRA1A, AGXT, AKAP3, AKAP5, ANKRD40, ANOS1, AP2M1, ARHGAP28, ARPC1B, ART1, ATXN8OS, AVPR1A, BCAS4, BFSP2, BLVRA, BMP10, BMP6, BMP8B,
BRD3OS, BRME1, BTNL2, CABP5, CACNB1, CACNG5, CAPZA1, CATSPERG, CBL, CBX2, CCDC28B, CCDC7, CCKAR, CCL11, CD101, CD80, CDKL5, CEP170B, CFAP74, CHAT, CHRM2, CLUL1, CNTNAP3B, COL4A3, COPE,
COX5B, CRHR2, CSN1S1, CYP2A7P1, CYP2C18, CYP2U1, DGCR6L, DLGAP1, DMC1, DOLPP1, DRICH1, DYRK1A, EPHX3, EPOR, ERBIN, EXOG, FAM224A, FETUB, FGF16, FGF23, FGF5, FGR, FOXC2, FOXE3, FOXL1,
FOXN3-AS2, FZD9, GABPA, GABRA3, GABRG3, GABRQ, GALR2, GCGR, GFRA4, GJB4, GLRA1, GML, GNB5, GNRHR, GPLD1, GPR12, GPR21, GPR45, GPR75, GRAP2, GRM7, GSN-AS1, H2AP, H2BC15, HECW1,
HHLA1, HLCS, HNF1B, HOXB5, HOXB7, HOXC11, HPSE2, HRH3, HROB, HSD17B3, HSF2BP, HSPA1L, HTR1A, HTR1D, HTR7, ID2B, IFNA2, IL5RA, INTS14, ITGB5, JMJD6, KCNQ3, KIAA1654, KIF23, KIF25,
KIF25-AS1, KIR2DL4, KIR3DS1, KMT2D, KRT3, LARGE1, LEMD3, LILRA6, LMX1B, LOC100130331, LOC100131825, LOC100287483, LOC100507164, LOC441601, LOC647070, LOC730227, LPAR2, LRP6, LSM14A, LY6G6E, LYZL6, MADCAM1, MASP1, MBNL1, MBTPS2,
MCM3AP, MCM6, MELTF, MEPE, MIA2, MLX, MON1B, MPL, MRPL9, MSI1, MT4, MUL1, MYH13, MYT1L, NAG18, NCAPH2, NCR1, NCR2, NDUFAF5, NEUROD2, NFKBIB, NPAP1, OCM2, ODAD2, OLIG2,
ONECUT1, OPA3, OPRL1, OR10H1, OR10H2, OR10J1, OR1E1, OR1F2P, OR2H1, OR2S2, OR5I1, OR6A2, OR7C2, P2RX3, PACC1, PARD6B, PBOV1, PCDHGB5, PCDHGC3, PDCL, PDGFB, PGRMC1, PHAF1, PHLDB1, PIK3CG,
PKD1L1-AS1, PLLP, POLQ, POLR2I, PON1, PPEF1, PPP1R26, PRAMEF10, PRAMEF11, PREX2, PRO2012, PRPS1L1, PRY, PSG11, PSMD8, PSME1, PXMP2, RAB2A, RAB4B, RB1, RBM34, RDH8, RFX3, RGSL1, RIMS2,
RNGTT, RRH, RRP1B, SBSPON, SDC1, SDHAF1, SEMA3D, SEPTIN7, SERPINB10, SHC3, SIRPB1, SIVA1, SLC14A2, SLC16A8, SLC22A13, SLC24A2, SLC25A3, SLC30A5, SLC34A1, SLC35A5, SLC4A7, SLC8A1, SLC9A3, SLCO1A2, SLIT1,
SLITRK2, SMAD9, SMIM2, SNX29, SNX29P2, SOX1, SOX30, SPACA1, SPAM1, SSTR1, TADA3, TAS2R8, TBC1D29P, TBX6, TCF3, TDRKH, TEX13B, TMEM11, TMEM140, TMEM39A, TNF, TNFRSF9, TNNI3, TONSL, TPI1,
TPT1P8, TRMT1L, TRPM6, TUBA3C, UBA52, ULK4, UNC45A, USP22, USP5, VCPIP1, WDR18, WDR62, WNT8B, YY1, YY2, ZHX3, ZIC4, ZNF208, ZNF225, ZNF227, ZNF235, ZNF484, ZNF550, ZNF778, ZNF79
